# GSE210580_3_v_2_rag2_mouse

Organism: Mus musculus (genes given as human orthologs)
Source: Harmonizome dataset RummaGEO Gene Perturbation Signatures
Set type: gene perturbation
Association: gene-gene perturbation associations by differential expression of genes across RNA-seq samples from NCBI GEO
Measurement: gene expression by RNA-seq

oligodendrocyte control pair cerebral cortex rag2 sex vs astrocyte ko pair cerebral cortex rag2 / sex male (RummaGEO, )

Increased expression (1124):
AAMDC, ABAT, ABCB9, ABCD2, ABCD4, ABHD10, ABHD3, ABHD6, ABR, ACAA2, ACAD8, ACADM, ACADS, ACADVL, ACOT11, ACOX1, ACP2, ACSBG1, ACSF2, ACSF3, ACSL3, ACSL6, ACSM5, ACSS1, ACSS2,
ADAMTS9, ADCY2, ADCYAP1R1, ADD3, ADGRA3, ADGRE5, ADGRG1, ADGRL3, ADHFE1, ADK, ADRA2A, AGFG2, AGL, AGPAT3, AGPAT5, AHCYL1, AIFM1, AK4, AKR1E2, AKT2, ALCAM, ALDH1L1, ALDH2, ALDH5A1, ALDH6A1,
ALDH9A1, ALDOC, ALKBH7, ALMS1, ALPK1, ALPL, ALS2CL, AMFR, AMIGO2, AMOT, AMOTL1, AMPD2, AMT, ANGPTL4, ANKRD29, ANKRD53, ANKRD66, ANXA6, AOX1, AP5S1, APH1B, APLN, APOC1, APOC3, APOE,
APPL2, AQP4, AQP9, ARHGAP5, ARHGEF12, ARHGEF18, ARHGEF19, ARHGEF26, ARHGEF4, ARHGEF40, ARID5A, ARL6IP1, ARRB1, ASAH1, ASB8, ASRGL1, ASS1, ASTN1, ATG7, ATL2, ATOH8, ATP13A4, ATP13A5, ATP1B2, ATP2A2,
ATP5F1A, ATP5F1B, ATP5F1C, ATP5MC3, ATP6V0E1, ATRAID, AXIN2, AXL, B3GALT1, B3GALT2, BAALC, BAG3, BCAN, BCL11B, BCL2, BCL2L12, BHLHE40, BHLHE41, BIRC7, BLTP2, BMP6, BMP7, BMPR1A, BMPR1B, BPHL,
BTBD1, BTBD17, BTBD7, BTD, BTG2, C10orf62, C1orf198, C22orf15, C2orf72, C8orf48, CA5B, CABLES1, CACHD1, CACNA2D2, CADM1, CAMK2G, CAND2, CAPN2, CARMIL1, CASKIN1, CASTOR1, CATIP, CAV2, CBR3, CBS,
CBY1, CCDC134, CCDC136, CCDC141, CCDC190, CCDC28B, CCDC51, CCDC69, CCDC80, CCN1, CCND2, CCND3, CCNL1, CCNL2, CCNO, CCNQ, CD27, CD302, CD63, CDC14A, CDCA7, CDH11, CDH2, CDK2, CECR2,
CELSR1, CELSR2, CEP85L, CERS1, CFAP126, CFAP97D2, CHCHD10, CHD8, CHI3L1, CHKB, CHRDL1, CHST1, CHST10, CHST2, CIAO3, CIDEB, CKAP5, CKB, CLDN10, CLK1, CLPX, CLU, CLUH, CLYBL, CNN3,
CNNM3, CNTFR, COL4A5, COL5A2, COLGALT2, COPZ2, COQ10B, CORO2B, COX10, COX5A, CPE, CPEB4, CPNE2, CPT1A, CPT2, CRB3, CRIP2, CRIPTO, CROT, CRTC3, CRY2, CRYBB3, CS, CSDC2, CSGALNACT1,
CSPG5, CTBS, CTH, CTNND2, CTSF, CTSO, CTU1, CTXND1, CXCL14, CYBRD1, CYCS, CYP4V2, CYP51A1, CYP7B1, DAAM2, DAB1, DAG1, DAPP1, DARS1, DBI, DBP, DBX2, DDAH1, DDHD1, DDIT4L,
DDO, DDT, DDX5, DECR1, DECR2, DENND1A, DHCR24, DHCR7, DHRS1, DHRS11, DHRS3, DHX35, DIO2, DIPK1C, DISP3, DKK3, DLC1, DMD, DMRTA2, DMTF1, DNAAF19, DNAJC1, DNER, DOCK7, DOK7,
DOLK, DPF3, DPY19L3, DRP2, DTNA, DUSP1, DZIP1L, E2F6, ECE1, ECHDC3, ECI1, ECI2, EDAR, EDNRB, EEF2K, EEF2KMT, EFEMP1, EFHC1, EFNA4, EFR3B, EGFL8, EGFR, EIF2AK2, ELMO2, ELMOD3,
ELOVL2, ELOVL5, EMC3, EMC8, EMG1, EMP2, EMX2, ENHO, ENO3, ENTPD2, EOGT, EPAS1, EPB41L5, EPDR1, EPHB4, EPHX2, EPRS1, EPS8, ERBB2, ERC1, ERCC5, ESCO1, ESRRA, ETFA, ETFB,
ETNPPL, EVA1A, EVC2, EXD1, EXOC3L4, EXOSC5, EZR, FABP5, FABP7, FADS1, FADS2, FAF2, FAM107A, FAM13C, FAM151A, FAM163A, FAM171B, FAM181A, FAM181B, FAM184A, FAM184B, FAM20A, FAM20C, FAM228B, FARP1,
FARS2, FASN, FAT4, FBLN1, FBRSL1, FBXO10, FBXO24, FBXO3, FBXO44, FCGRT, FDFT1, FDX1, FERMT2, FEZF2, FGD4, FGD6, FGFR1, FGFR3, FGFRL1, FICD, FJX1, FKBP10, FKBP7, FLNA, FMC1,
FMO1, FNDC4, FOS, FOXO1, FREM2, FRMD4A, FRMPD1, FSTL1, FUCA2, FUT8, FXYD1, FZD1, FZD2, GAA, GABBR1, GABRB1, GABRG1, GADD45G, GALM, GAPDH, GAREM2, GAS1, GASK1A, GCDH, GCK,
GCNT4, GCSH, GDF10, GDI2, GDPD2, GFAP, GFRA1, GGCX, GHRL, GJA1, GJB2, GJB6, GLDC, GLG1, GLI2, GLI3, GLIS3, GLUD1, GLUL, GMNN, GNA13, GNAO1, GNG12, GOLGA1, GPAM,
GPC5, GPC6, GPD2, GPLD1, GPM6A, GPR146, GPR179, GPR19, GPR37L1, GPRIN2, GRAMD4, GREB1, GRHL1, GRID2, GRIN2C, GRINA, GRK3, GRM3, GSAP, GSDME, GSTK1, GSTT1, GTF2I, GULP1, GYS1,
H1-2, H2AZ2, H3C1, HACD2, HACD3, HADHA, HADHB, HAPLN1, HAPLN3, HBEGF, HDAC3, HDHD5, HEPACAM, HEPH, HES1, HES5, HEY1, HEY2, HEYL, HHATL, HIBADH, HIF3A, HMGB3, HMGCR, HMGCS1,
HMGCS2, HMGN3, HOPX, HPDL, HPX, HRH1, HS3ST6, HSD11B1, HSD17B11, HSD17B4, HSD17B7, HSDL2, HSPA14, HSPA2, HSPB8, HTRA1, HYAL1, HYKK, ID1, ID2, ID3, ID4, IDH1, IDH2, IDH3B,
IDH3G, IDI1, IFNAR1, IGDCC3, IGDCC4, IGFBP2, IGFBP5, IGFBPL1, IGSF11, IKBIP, IL15RA, IL17RC, IL17RD, IL18, IL21, INCA1, INSIG1, INSR, IRAK2, ITGA6, ITGA7, ITGAV, ITIH3, ITIH5, ITM2C,
IVD, JAG1, JAM2, JUN, JUNB, KBTBD11, KCNJ10, KCNJ14, KCNJ16, KCNK1, KCNK2, KCNN2, KCNN3, KCTD14, KIAA0040, KIAA1210, KIAA1755, KIAA2012, KIDINS220, KIFC3, KIRREL2, KLHDC7A, KMT2C, KRABD3, L2HGDH,
LAMA2, LAMA3, LAMC1, LAMP2, LAPTM4A, LBHD1, LCAT, LDHA, LDHB, LFNG, LGI4, LGR4, LGR6, LHX2, LIX1, LMAN1, LONP2, LONRF3, LPCAT3, LPP, LRIG1, LRP1, LRP10, LRP3, LRP4,
LRP5, LRRC2, LRRC23, LRRC58, LRRC75A, LRRC75B, LRRC9, LRTM2, LSAMP, LTBP1, LUZP2, LXN, LYPD6, LYRM4, MACF1, MAGED2, MAML2, MAOB, MAPK4, MARCHF6, MASP1, MASP2, MCC, MCCC1, MCCC2,
MCUR1, ME1, MED17, MERTK, MFAP3L, MFGE8, MFHAS1, MFN1, MFSD2A, MGLL, MGST1, MIA, MICAL1, MIP, MLC1, MMAB, MMD2, MMP14, MND1, MNMIP1, MOCOS, MOCS2, MPV17L2, MR1, MRAS,
MRO, MROH6, MROH7, MRPL16, MSI1, MSI2, MSMO1, MST1R, MSX2, MTMR11, MTNR1B, MTSS2, MUC1, MUC19, MVD, MVK, MYCBPAP, MYO10, MYO6, MYOC, MYOM3, MYORG, NAA80, NAAA, NACC2,
NADK2, NAPRT, NCAN, NCKAP5, NCOA1, NDP, NDRG2, NDUFA6, NDUFAB1, NDUFB11, NDUFC2, NDUFS1, NDUFS2, NDUFV3, NEBL, NECTIN3, NEDD9, NEK8, NEU3, NFIA, NFIB, NGEF, NHERF1, NHSL1, NID2,
NIM1K, NINL, NKAIN4, NLN, NLRX1, NME7, NMUR2, NNAT, NOTCH1, NOTCH2, NPAS3, NPHP3, NPHS1, NR1D1, NR1H3, NR2E1, NR2F1, NR4A1, NRARP, NRCAM, NRXN1, NRXN2, NSDHL, NSRP1, NTM,
NTMT2, NTRK2, NTSR2, NUPR1, NWD1, NXN, OAF, OAT, OGT, OMG, OPHN1, OPLAH, OSGEPL1, OSMR, OTX1, OXCT1, P3H3, P4HA3, PACRG, PACSIN3, PAM16, PAMR1, PAPSS2, PAQR6, PAQR7,
PAQR8, PARD3B, PARP3, PAX6, PBX1, PBXIP1, PC, PCDH1, PCDH10, PCDH20, PCDHB14, PCDHGC3, PCTP, PDE9A, PDGFD, PDGFRB, PDIA6, PDK2, PDK4, PDLIM4, PDLIM5, PDP2, PDPN, PER3, PFKFB4,
PFKM, PFN2, PGGHG, PGK1, PGM1, PHB2, PHKA1, PHKG1, PHYH, PIERCE1, PIGO, PIGQ, PIGS, PIGT, PIK3IP1, PITPNC1, PLA2G7, PLCB3, PLCD1, PLCD4, PLCE1, PLEKHD1, PLPP3, PLXNB1, PM20D1,
PMM1, PNP, PNPLA7, PNRC2, POGLUT3, POLE4, POLR3H, POMT2, PON2, POR, POU3F3, POU3F4, PPARA, PPARGC1A, PPIC, PPIL6, PPP1R3C, PPP1R3G, PPP5C, PRDM16, PRDX5, PRELP, PREX1, PREX2, PRKAG3,
PRKD1, PRNP, PRODH, PRR33, PRR5, PRRX2, PRXL2A, PSAP, PSD2, PSPH, PTAR1, PTCH1, PTCHD4, PTGR2, PTN, PTPN13, PTPRZ1, PTS, PTTG1IP, PWWP3B, PXDN, PYGB, PYGM, RAB34, RAB9A,
RABEP1, RAMP1, RANBP3L, RAPGEF3, RARRES1, RARRES2, RASA2, RASL11A, RB1, RBM46, RBP1, RBPMS2, RCN2, RDH10, RDH11, RDH5, RETSAT, RFTN2, RFX3, RFX4, RGCC, RGL2, RGS12, RGS16, RGS20,
RHBDF1, RHOQ, RIDA, RNASE1, RNF182, RNF215, RNF24, RNPC3, RORA, RORB, RPE65, RPP14, RRAS, RSPH9, RTP1, S1PR1, SACK1B, SALL2, SALL3, SARAF, SARDH, SC5D, SCARA3, SCG3, SCO2,
SDC2, SDC4, SDF2, SDHB, SDSL, SEC14L2, SEMA4A, SEMA4B, SENP3, SERHL2, SERPINE2, SERPINH1, SESN1, SESN3, SFRP1, SFT2D2, SFXN1, SFXN5, SH2D6, SH3PXD2B, SHISA2, SIAE, SIRPA, SIX5, SLC12A4,
SLC13A3, SLC13A5, SLC14A1, SLC15A2, SLC1A2, SLC1A3, SLC1A4, SLC20A1, SLC22A4, SLC25A18, SLC25A3, SLC25A34, SLC25A4, SLC25A42, SLC25A5, SLC26A1, SLC26A5, SLC26A6, SLC27A1, SLC29A2, SLC2A1, SLC2A10, SLC2A4, SLC30A1, SLC30A10,
SLC30A6, SLC33A1, SLC35D1, SLC35D2, SLC35F6, SLC38A12, SLC38A3, SLC39A12, SLC3A2, SLC41A1, SLC49A3, SLC4A4, SLC6A1, SLC6A11, SLC7A10, SLC7A11, SLC7A2, SLCO1B3, SLCO1C1, SLITRK2, SMAD5, SMIM3, SMIM38, SMIM45, SMO,
SMOX, SMPD1, SMPDL3A, SMYD1, SNTB1, SNX14, SOAT1, SOD1, SOD3, SORCS2, SORL1, SOX13, SOX18, SOX2, SOX21, SOX5, SOX9, SPAG5, SPAG9, SPARCL1, SPATA3, SPIRE1, SPMIP1, SPRED1, SPRY2,
SPRY4, SPSB3, SQLE, SREBF2, ST6GAL1, ST6GALNAC5, STAG3, STAMBPL1, STEAP3, STK16, STK17B, STON2, STT3B, SUCLG1, SUCLG2, SUGCT, SUOX, SYNE1, SYNE2, SYPL2, SYTL3, TAGLN3, TANK, TBC1D10A, TBC1D19,
TBCEL, TCF7L2, TCIM, TCN2, TCTN1, TEAD1, TEAD3, TEF, TENM3, TET1, TEX9, TFCP2L1, TFRC, TGFB2, THAP12, THBS4, THRSP, TIFA, TIMP3, TIMP4, TJP1, TLCD1, TLCD4, TLR3, TM9SF2,
TMEM100, TMEM107, TMEM109, TMEM129, TMEM138, TMEM164, TMEM170B, TMEM176A, TMEM176B, TMEM200C, TMEM254, TMEM44, TMEM47, TMEM50B, TMEM51, TMEM53, TMEM82, TMOD4, TMX2, TNC, TNFAIP8, TNFRSF19, TOM1L1, TOM1L2, TOR1AIP1,
TP63, TPBGL, TPCN1, TPMT, TPP1, TPRKB, TRAK1, TRIB2, TRIL, TRIM9, TRMU, TRPS1, TSC22D4, TSKU, TSPAN12, TSPAN3, TSPAN7, TSSK4, TST, TTC13, TTC23, TTLL3, TTLL8, TTPA, TTYH1,
TTYH3, TUBB2A, TUBB4B, TULP3, TXLNB, TXNDC5, UBR7, UCN, UCP3, UGP2, UPP1, UQCRC2, UQCRFS1, USP19, USP2, USP53, VCL, VDAC1, VDAC3, VEGFA, VIM, VPS26C, WASHC2C, WBP1, WDR93,
WFDC1, WFS1, WHAMM, WLS, WNT7A, WNT7B, WWC1, WWTR1, XPR1, ZBTB20, ZBTB41, ZEB1, ZFP36L1, ZFP36L2, ZHX3, ZIC2, ZNF219, ZNF423, ZNF512B, ZNF521, ZNF541, ZNF641, ZNF660, ZNRF3

Decreased expression (611):
RCBTB1, ARHGAP27, FAU, CAMK2A, CACNA1C, MARCKSL1, LMTK3, GJC3, TYRO3, RALGAPA2, DENND5B, SKIL, HS3ST5, GUCY1A2, PLCL1, SH3BGRL3, RPS26, SLC15A4, PLXDC2, MAPK8IP2, ERBIN, ARHGEF3, PLXNA4, CEP170B, C5orf52,
NHSL2, PACSIN1, KIF21A, ZNF704, PRKACB, ARHGEF28, SYTL2, B3GALNT1, TRANK1, DGKI, RPL14, MYRF, PRKCA, RFLNB, COX6A1, KIAA1549L, SCN3A, RAPGEF4, CLOCK, PIANP, ZDHHC9, NRXN3, DST, RPS23, CHSY3,
SLITRK4, MARCHF1, SCN7A, ANKIB1, FBXO32, RPL30, ROCK2, GSN, TTC9, RPS17, SEMA5A, DDN, RPL22, KIF5C, DLGAP3, SPTB, RNF150, SAMD4A, RPSA, IGF1, TIAM1, TCF20, NCMAP, CPLX1, TMEM59L,
SLC16A7, DACT3, PTPN5, PDE4D, LRRC7, GRIN1, RPL18A, RPS2, POGK, LBR, VXN, SLC44A1, RPL38, MAP6, OSBPL1A, CACNB4, CHGB, PCNX2, EID1, KIF1B, CD80, CELF1, APP, GMFG, HNRNPA1,
PTPRN2, RMND5A, MAST3, CENPB, CEP120, BIN1, PLEKHA1, TANC2, MFNG, PCP4, AIM2, CX3CR1, SERP2, KLHL2, APLP1, EGR3, SERINC5, RPS3A, SNCA, ADAMTS18, ACSL1, MAP7D2, RPH3A, CILK1, CHRNA4,
AGTPBP1, GABRG2, JPH1, GREM2, ABCG1, RNF130, CADM3, CACNG7, GNG7, AGPAT4, KCNQ2, SIPA1L1, SRI, NTRK3, GRIA4, KIF13B, CACNA1E, CERS6, PDLIM2, DENND5A, ZDHHC2, RAPGEF5, CDKL5, CALN1, CYLD,
GAB2, AFAP1L1, CSMD3, DIP2B, MTURN, NDRG1, PTP4A2, KIF1A, KIF1C-AS1, CADPS, RUSC2, ERMN, TLR5, NUDT4, NEUROD2, SLC24A2, EPB41L3, DNAJC6, GPRIN1, GALNT13, CRACDL, PDE2A, TMEM132B, CDK18, CPEB2,
SEMA7A, TMEM278, TTYH2, KIAA1217, MEF2A, SH3PXD2A, CTTNBP2NL, ABLIM2, WNK1, SYNPO, BASP1, FAM131B, SMAP2, PHACTR1, PTGDS, SCN8A, KIFC2, SBF1, FAM81A, ADSS1, TMEFF2, PRKCB, MBNL2, SLC12A6, GATM,
SUSD4, PCSK1N, UNC79, ATCAY, KIT, ARVCF, RPS25, ZBTB7A, LCOR, PFDN2, MLPH, ELMO1, NCALD, RASL10B, AGAP2, RNASEH2C, EEF1A1, AGAP1, SEZ6L2, APOD, IKZF1, ERC2, SPTBN4, TMSB4X, FAIM2,
RTN4, YLPM1, GIT1, DESI1, UBQLN1, FBXL16, MAP4K4, COBL, GAS7, PIGA, GFOD1, ST18, LRRC55, GNG3, MAG, NRG3, TUBA1A, PKP4, NRSN1, SHISA7, IFTAP, KCNB1, MLIP, AP2A2, NKAIN2,
DYNC1H1, RPL27A, PIK3CD, DUSP3, SCRN1, GNG2, PAK1, MAP6D1, PRRT1, PSD3, KRT12, PTPRD, ST6GAL2, ADAMTS4, DBNDD2, HSP90AB1, CALY, PRICKLE1, TTLL7, PTPN11, TMEFF1, CDK5R1, CREG2, MAFK, SLC25A51,
RPS11, DNM1, DUSP7, ZDHHC14, KCNA6, QDPR, TRPT1, NETO1, COBLL1, TMEM163, KCNIP2, EVI2A, CDH7, SAMD12, HK3, TAF15, STX1B, RPL10, ARHGAP23, PIP4K2A, GABRA3, SNX6, TBC1D5, KCNH7, RPL23A,
MOBP, TTBK2, MPP2, MFSD6, MYO1B, FTH1, RNASEL, MAP3K13, PAK5, SLC6A6, SMARCD1, SEZ6L, ELAVL3, OTUD7B, KCNA1, USP30, STAB1, PPP1R16B, DYNC1LI2, RPL13A, EPB41L1, SH3GL3, MYT1L, ONECUT2, SLC6A17,
ANKRD33B, LMBRD2, LDB2, FSD1L, TPPP, ANKS1B, SRCIN1, RAP1GDS1, STOX2, PCDHAC2, USP29, MPPED1, PLLP, RPS18, RABGAP1L, PSD, RAP2A, EML2, MAN1A2, AKAP12, TMEM178B, OPCML, KSR2, STAC2, CYGB,
TMEM88, ZNF652, DLGAP2, MAP7, KCNAB2, TP53INP2, ANK3, NPM1, LRRTM4, RYR2, DNASE1L3, LRRC8B, RPS24, MGAT4A, NAV1, LPCAT2, CABP1, MAP4, BEX2, RPL35A, ENTREP2, TENM2, MYB, GRK2, STMN1,
CCKBR, KRT20, SPINT2, RPL31, CHST15, ASAP1, MAST1, EPPK1, DSCAML1, MCF2L, PCSK5, SCN4B, FMN1, SNX30, RPS10, RAB6B, CCNI, TULP4, LCP2, DNM3, TBC1D10B, PLP1, PNMA8C, ARPC5, CDC42SE2,
SYNJ2, PDZD2, LPAR1, HABP4, BCAS1, SLC7A8, IGSF9B, ATP9A, TICAM2, CELA1, LZTS1, SYT16, PWWP2A, KLHL4, PTPRK, PACS2, ADCY1, SLITRK1, DDX10, WIPF2, KIAA1671, SHANK1, BSN, CHRM1, TSPOAP1,
CACNB3, AFF2, LPGAT1, EPB41L4B, PRR18, OPALIN, LRP1B, FRMPD3, ZNF365, SACK1D, PIK3CG, MRTFB, IQGAP2, BCAT1, CELF4, WASF2, PLEKHA5, NANOS1, PLEKHB1, NACAD, RPL32, PHF24, RNF152, IQSEC3, RAB8B,
GABRB2, TNK2, RPL9, PAK3, TEX2, ENPP2, SPOCK3, DPY19L1, RPL28, PEX5L, COL6A3, ATP1A1, NOP53, RPL8, SEPTIN3, SELENOW, RELL2, NCDN, RNF7, TRAK2, FBXO7, RPS19, MEF2D, YWHAQ, SPTBN2,
EEF1A2, RPL24, RPS29, ELOVL7, PANX2, R3HDM1, AJAP1, GPR26, GNAL, KIF5A, CCP110, SLC8A1, HID1, TENM1, ST6GALNAC3, TLCD3B, MAP3K10, NUDT14, STMN4, SV2A, ATG4C, TNR, RIMS2, ARMH4, SHTN1,
APBB2, RPS3, SPOCK1, MZB1, PSIP1, CDK5R2, ZEB2, BRSK1, TPD52, CAMK2N2, EDIL3, PRKCZ, RPL37A, SPOP, JAKMIP3, ANKRD13B, EIF4B, JCHAIN, APBA1, KLC1, TSPAN2, RPL35, CHRM3, ANO4, TBC1D9,
JPH3, NAP1L1, TUB, BBS9, WIPF1, RPL11, IL1RAP, PPP2R2C, GLCCI1, NUCLEOLIN, NPTXR, MMP17, TRIM2, ZMIZ2, FKBP1A, PLPPR5, NALF1, WDFY1, RIMS1, USP48, ITGB4, TRHDE, NECTIN1, ETV1, NUAK1,
DCTN1, SLC25A27, XKR4, NAV3, NFASC, CACNA1I, TSPAN17, PDE8A, HTR1A, RPLP1, PRDM8, CAMTA1, ANKUB1, RPL3, TNKS, GRM7, SYNGR3, CACNA2D1, CHD3, FA2H, HPCAL4, FOXN3, TPRN, RPS5, PPP1R14A,
FBRS, TBC1D9B, TAFA2, NRBP2, MBP, KIF5B, EGR2, SSH2, LGI3, RPL4, MAS1, STK39, JCAD, HECTD4, JPH4, TUBB4A, MAP1A, ERBB4, RNF227, ITPR1, APBB1, CHL1, SEZ6, ADAM22, CPLX2,
OXSR1, KIF3C, KNDC1, GABRB3, SLPI, MUSTN1, GRIA3, CEP72, TENT5A, RC3H1, LTF

Study: GSE210580
Link: https://rummageo.com/term-search?q=GSE210580
